Organism: Homo sapiens
Source: Harmonizome dataset DeepCoverMOA Drug Mechanisms of Action
Set type: drug perturbation
Association: gene-small molecule associations by differential expression of gene following small molecule perturbation
Measurement: protein expression by mass spectrometry

High expression (99):
CELSR3, SBSN, EPHA4, TUB, NEIL1, SLC38A1, AZGP1, TTLL4, DNAH5, STARD13, SLC12A4, PIP, RWDD2B, STK36, EID2, CMPK2, ANGPTL4, PRAME, PXYLP1, ZNF428, NCOA1, MIEN1, UBL3, UBE2B, TNFAIP3,
ASXL2, HTT, PARP16, ZNF823, PIK3CD, TMEM186, ZNF746, CNIH4, PDE5A, INVS, PARD6A, SH3YL1, RBPJL, ZNF12, DHRS2, TIMM10, WHR1, PRG4, SLC6A17, RALGAPA2, BRWD3, LRFN3, MYBL2, PIM3, ESYT2,
COL2A1, TMEM208, H2AC18, PRSS23, ZNF205, MAGEF1, POLR2I, CEP68, SLC22A5, NPEPL1, GTF2A1, MLXIPL, MED31, C1orf50, SLC30A3, PISD, ACD, SLC39A7, VIM, RHOD, CDR2, ZNF57, E2F8, HYAL2, ZXDC,
ZDHHC6, HMBOX1, KDM5B, FBXW5, MTHFD2L, TTLL5, ICAM5, ACTBL2, OBSL1, CREG1, COL6A6, NME6, ZFHX4, KMT2E, SLC25A39, GATA6, ARNT2, IFI30, LYSMD1, ZNF91, ABCB11, CCDC170, MACIR, ABTB2

Low expression (100):
- TREX1 (three prime repair exonuclease 1)
- YIPF6 (Yip1 domain family member 6)
- PHF1 (PHD finger protein 1)
- POMT1 (protein O-mannosyltransferase 1)
- VASN (vasorin)
- RNF130 (ring finger protein 130)
- SRD5A3 (steroid 5 alpha-reductase 3)
- INPP5J (inositol polyphosphate-5-phosphatase J)
- NARS2 (asparaginyl-tRNA synthetase 2, mitochondrial)
- TRMT2B (tRNA methyltransferase 2B)
- PRSS12 (serine protease 12)
- HNF4A (hepatocyte nuclear factor 4 alpha)
- NDFIP1 (Nedd4 family interacting protein 1)
- GAS6 (growth arrest specific 6)
- DYNC2I1 (dynein 2 intermediate chain 1)
- MT-ND1 (mitochondrially encoded NADH dehydrogenase 1)
- TM7SF3 (transmembrane 7 superfamily member 3)
- ADSS1 (adenylosuccinate synthase 1)
- MYPOP (Myb related transcription factor, partner of profilin)
- TMEM120A (transmembrane protein 120A)
- TMEM39B (transmembrane protein 39B)
- WDR54 (WD repeat domain 54)
- TVP23C (trans-golgi network vesicle protein 23 homolog C)
- LAMA2 (laminin subunit alpha 2)
- COX15 (cytochrome c oxidase assembly factor COX15)
- TUBD1 (tubulin delta 1)
- NPHP4 (nephrocystin 4)
- ZNF195 (zinc finger protein 195)
- POT1 (protection of telomeres 1)
- SMIM19 (small integral membrane protein 19)
- CYB5R2 (cytochrome b5 reductase 2)
- ZNF268 (zinc finger protein 268)
- CFAP418 (cilia and flagella associated protein 418)
- ZNF587B (zinc finger protein 587B)
- MEGF8 (multiple EGF like domains 8)
- SNTB1 (syntrophin beta 1)
- LYST (lysosomal trafficking regulator)
- MYOM2 (myomesin 2)
- PEDS1 (plasmanylethanolamine desaturase 1)
- UNC93B1 (unc-93B1 regulator of TLR signaling)
- METAP1D (methionyl aminopeptidase type 1D, mitochondrial)
- ARHGAP42 (Rho GTPase activating protein 42)
- SLC25A52 (solute carrier family 25 member 52)
- TECPR1 (tectonin beta-propeller repeat containing 1)
- RUFY3 (RUN and FYVE domain containing 3)
- SF1 (splicing factor 1)
- TMEM87B (transmembrane protein 87B)
- SEZ6L2 (seizure related 6 homolog like 2)
- MAU2 (MAU2 sister chromatid cohesion factor)
- B4GALT5 (beta-1,4-galactosyltransferase 5)
- IL6ST (interleukin 6 cytokine family signal transducer)
- SFI1 (SFI1 centrin binding protein)
- PIGO (phosphatidylinositol glycan anchor biosynthesis class O)
- ENPP5 (ectonucleotide pyrophosphatase/phosphodiesterase family member 5)
- FAT2 (FAT atypical cadherin 2)
- FBXW8 (F-box and WD repeat domain containing 8)
- COMMD1 (copper metabolism domain containing 1)
- TOR2A (torsin family 2 member A)
- PLEK2 (pleckstrin 2)
- ARL8A (ARF like GTPase 8A)
- EMC10 (ER membrane protein complex subunit 10)
- ANKRD22 (ankyrin repeat domain 22)
- MVB12B (multivesicular body subunit 12B)
- LAMP2 (lysosome associated membrane protein 2)
- AOC1 (amine oxidase copper containing 1)
- PPP4R4 (protein phosphatase 4 regulatory subunit 4)
- BBS9 (Bardet-Biedl syndrome 9)
- TOP1MT (DNA topoisomerase I mitochondrial)
- DPP4 (dipeptidyl peptidase 4)
- ZNF100 (zinc finger protein 100)
- PLA2G15 (phospholipase A2 group XV)
- POC1A (POC1 centriolar protein A)
- CD58 (CD58 molecule)
- LETMD1 (LETM1 domain containing 1)
- CCAR2 (cell cycle and apoptosis regulator 2)
- MMP15 (matrix metallopeptidase 15)
- MED29 (mediator complex subunit 29)
- SLC6A8 (solute carrier family 6 member 8)
- FOXP1 (forkhead box P1)
- ZNF236 (zinc finger protein 236)
- CDK18 (cyclin dependent kinase 18)
- RANBP17 (RAN binding protein 17)
- KSR2 (kinase suppressor of ras 2)
- SLC35C1 (solute carrier family 35 member C1)
- USP25 (ubiquitin specific peptidase 25)
- TMUB2 (transmembrane and ubiquitin like domain containing 2)
- BSDC1 (BSD domain containing 1)
- CCDC32 (coiled-coil domain containing 32)
- HERC3 (HECT and RLD domain containing E3 ubiquitin protein ligase 3)
- ATL1 (atlastin GTPase 1)
- FAM53C (family with sequence similarity 53 member C)
- FAM221A (family with sequence similarity 221 member A)
- CYB561 (cytochrome b561)
- TEAD2 (TEA domain transcription factor 2)
- HIPK1 (homeodomain interacting protein kinase 1)
- DMAC2 (distal membrane arm assembly component 2)
- AP1S3 (adaptor related protein complex 1 subunit sigma 3)
- CAMKMT (calmodulin-lysine N-methyltransferase)
- DES (desmin)
- BCL2L12 (BCL2 like 12)

Set: Stiripentol
Link: https://pubchem.ncbi.nlm.nih.gov/compound/5311454
